ethotoin-2196
Homo sapiens, Harmonizome dataset CMAP Signatures of Differentially Expressed Genes for Small Molecules

Set type: small molecule perturbation
Association: gene-small molecule associations by differential expression of gene following small molecule perturbation
Measurement: gene expression by microarray

Increased expression (100):
- KLK13 (kallikrein related peptidase 13)
- APOBEC3G (apolipoprotein B mRNA editing enzyme catalytic subunit 3G)
- FLT1 (fms related receptor tyrosine kinase 1)
- NPPA (natriuretic peptide A)
- CHRNE (cholinergic receptor nicotinic epsilon subunit)
- CLPS (colipase)
- CYLD (CYLD lysine 63 deubiquitinase)
- IGHMBP2 (immunoglobulin mu DNA binding protein 2)
- ARHGEF4 (Rho guanine nucleotide exchange factor 4)
- LAMB4 (laminin subunit beta 4)
- GBP1 (guanylate binding protein 1)
- RPL18 (ribosomal protein L18)
- SMARCA1 (SNF2 related chromatin remodeling ATPase 1)
- TRGV5 (T cell receptor gamma variable 5)
- KRT75 (keratin 75)
- APPBP2 (amyloid beta precursor protein binding protein 2)
- PDE6C (phosphodiesterase 6C)
- DRC9 (dynein regulatory complex subunit 9)
- PRKCI (protein kinase C iota)
- MPP2 (MAGUK p55 scaffold protein 2)
- RCAN2 (regulator of calcineurin 2)
- SIPA1L1 (signal induced proliferation associated 1 like 1)
- PFKFB2 (6-phosphofructo-2-kinase/fructose-2,6-biphosphatase 2)
- RABEP2 (rabaptin, RAB GTPase binding effector protein 2)
- ZNF518A (zinc finger protein 518A)
- WDR1 (WD repeat domain 1)
- CHPF (chondroitin polymerizing factor)
- SEMA6A (semaphorin 6A)
- SLAMF7 (SLAM family member 7)
- SORBS3 (sorbin and SH3 domain containing 3)
- OAS2 (2'-5'-oligoadenylate synthetase 2)
- SLC12A4 (solute carrier family 12 member 4)
- TSKU (tsukushi, small leucine rich proteoglycan)
- RBMS2 (RNA binding motif single stranded interacting protein 2)
- TK2 (thymidine kinase 2)
- LAMP3 (lysosome associated membrane protein 3)
- ST20 (suppressor of tumorigenicity 20)
- KDM8 (lysine demethylase 8 (putative))
- EPHB2 (EPH receptor B2)
- CDC42BPA (CDC42 binding protein kinase alpha)
- TAOK2 (TAO kinase 2)
- SPTB (spectrin beta, erythrocytic)
- DSG3 (desmoglein 3)
- ARMC9 (armadillo repeat containing 9)
- LIME1 (Lck interacting transmembrane adaptor 1)
- PLSCR3 (phospholipid scramblase 3)
- MNMIP1 (manchette microtubule inner protein 1)
- SV2B (synaptic vesicle glycoprotein 2B)
- IGHM (immunoglobulin heavy constant mu)
- IDH3G (isocitrate dehydrogenase (NAD(+)) 3 non-catalytic subunit gamma)
- ADGRE1 (adhesion G protein-coupled receptor E1)
- TNFRSF10C (TNF receptor superfamily member 10c)
- TGFB1 (transforming growth factor beta 1)
- TBL1Y (transducin beta like 1 Y-linked)
- TRIM3 (tripartite motif containing 3)
- APOL2 (apolipoprotein L2)
- RBFOX1 (RNA binding fox-1 homolog 1)
- S100B (S100 calcium binding protein B)
- IRF6 (interferon regulatory factor 6)
- SLC12A8 (solute carrier family 12 member 8)
- PGAP3 (post-GPI attachment to proteins phospholipase 3)
- BMP15 (bone morphogenetic protein 15)
- DOCK6 (dedicator of cytokinesis 6)
- TSBP1 (testis expressed basic protein 1)
- CDH2 (cadherin 2)
- ISG20 (interferon stimulated exonuclease gene 20)
- ZZEF1 (zinc finger ZZ-type and EF-hand domain containing 1)
- SNAPC2 (small nuclear RNA activating complex polypeptide 2)
- PIN1P1 (peptidylprolyl cis/trans isomerase, NIMA-interacting 1 pseudogene 1)
- SSX1 (SSX family member 1)
- CYP2A6 (cytochrome P450 family 2 subfamily A member 6)
- NPY6RP (neuropeptide Y receptor Y6, pseudogene)
- IFITM1 (interferon induced transmembrane protein 1)
- NTM (neurotrimin)
- TGFA (transforming growth factor alpha)
- SEMA6D (semaphorin 6D)
- CCDC85B (coiled-coil domain containing 85B)
- TNS1 (tensin 1)
- CYP2B6 (cytochrome P450 family 2 subfamily B member 6)
- PDLIM5 (PDZ and LIM domain 5)
- DCSTAMP (dendrocyte expressed seven transmembrane protein)
- ZC3H7B (zinc finger CCCH-type containing 7B)
- SYN2 (synapsin II)
- EDDM3B (epididymal protein 3B)
- CD24 (CD24 molecule)
- SDHB (succinate dehydrogenase complex iron sulfur subunit B)
- KCNG2 (potassium voltage-gated channel modifier subfamily G member 2)
- MAP4K1 (mitogen-activated protein kinase kinase kinase kinase 1)
- HTR2A (5-hydroxytryptamine receptor 2A)
- CD6 (CD6 molecule)
- RPL13P5 (ribosomal protein L13 pseudogene 5)
- LMF1 (lipase maturation factor 1)
- CLTA (clathrin light chain A)
- PADI1 (peptidyl arginine deiminase 1)
- PRKACA (protein kinase cAMP-activated catalytic subunit alpha)
- TBX10 (T-box transcription factor 10)
- PLCL2 (phospholipase C like 2)
- HS3ST2 (heparan sulfate-glucosamine 3-sulfotransferase 2)
- OXCT2 (3-oxoacid CoA-transferase 2)
- PLCB1 (phospholipase C beta 1)

Decreased expression (99):
- SPRING1 (SREBF pathway regulator in golgi 1)
- UNC93B1 (unc-93B1 regulator of TLR signaling)
- HEMK2 (HemK methyltransferase 2, ETF1 glutamine and histone H4 lysine)
- TGFBR1 (transforming growth factor beta receptor 1)
- APOLD1 (apolipoprotein L domain containing 1)
- STX11 (syntaxin 11)
- NUS1P3 (NUS1 pseudogene 3)
- NPM3 (nucleophosmin/nucleoplasmin 3)
- GID4 (GID complex subunit 4 homolog)
- TKFC (triokinase and FMN cyclase)
- ZNF324 (zinc finger protein 324)
- ERN2 (endoplasmic reticulum to nucleus signaling 2)
- DEPDC5 (DEP domain containing 5, GATOR1 subcomplex subunit)
- PDK1 (pyruvate dehydrogenase kinase 1)
- TRIM25 (tripartite motif containing 25)
- SLC25A40 (solute carrier family 25 member 40)
- KCNS1 (potassium voltage-gated channel modifier subfamily S member 1)
- METRN (meteorin, glial cell differentiation regulator)
- ZC4H2 (zinc finger C4H2-type containing)
- SPR (sepiapterin reductase)
- SRR (serine racemase)
- DNAJC11 (DnaJ heat shock protein family (Hsp40) member C11)
- RNH1 (ribonuclease/angiogenin inhibitor 1)
- PADI2 (peptidyl arginine deiminase 2)
- PCCB (propionyl-CoA carboxylase subunit beta)
- HROB (homologous recombination factor with OB-fold)
- CWC25 (CWC25 spliceosome associated protein)
- CFP (complement factor properdin)
- PIM2 (Pim-2 proto-oncogene, serine/threonine kinase)
- GPHN (gephyrin)
- CORO7 (coronin 7)
- DHODH (dihydroorotate dehydrogenase (quinone))
- ZNF225 (zinc finger protein 225)
- MDM4 (MDM4 regulator of p53)
- SPATA2L (spermatogenesis associated 2 like)
- PPP2R1A (protein phosphatase 2 scaffold subunit Aalpha)
- ABHD17B (abhydrolase domain containing 17B, depalmitoylase)
- BAX (BCL2 associated X, apoptosis regulator)
- ZBTB25 (zinc finger and BTB domain containing 25)
- FOS (Fos proto-oncogene, AP-1 transcription factor subunit)
- SERPINB10 (serpin family B member 10)
- NDE1 (nudE neurodevelopment protein 1)
- ZHX2 (zinc fingers and homeoboxes 2)
- GTF2I (general transcription factor IIi)
- TIAM2 (TIAM Rac1 associated GEF 2)
- IFT56 (intraflagellar transport 56)
- RIPK1 (receptor interacting serine/threonine kinase 1)
- APOBEC3C (apolipoprotein B mRNA editing enzyme catalytic subunit 3C)
- FOXN2 (forkhead box N2)
- TMEM230 (transmembrane protein 230)
- CDR2L (cerebellar degeneration related protein 2 like)
- AGPS (alkylglycerone phosphate synthase)
- ERCC2 (ERCC excision repair 2, TFIIH core complex helicase subunit)
- NXPE3 (neurexophilin and PC-esterase domain family member 3)
- ZDHHC14 (zDHHC palmitoyltransferase 14)
- PAFAH1B2 (platelet activating factor acetylhydrolase 1b catalytic subunit 2)
- POLR1F (RNA polymerase I subunit F)
- ZW10 (zw10 kinetochore protein)
- CHST10 (carbohydrate sulfotransferase 10)
- LIG4 (DNA ligase 4)
- MINAR1 (membrane integral NOTCH2 associated receptor 1)
- SCYL2 (SCY1 like pseudokinase 2)
- SERGEF (secretion regulating guanine nucleotide exchange factor)
- RNF122 (ring finger protein 122)
- ACOX2 (acyl-CoA oxidase 2)
- DDX31 (DEAD-box helicase 31)
- EMILIN2 (elastin microfibril interfacer 2)
- PPIP5K1 (diphosphoinositol pentakisphosphate kinase 1)
- SIDT1 (SID1 transmembrane family member 1)
- ZNF480 (zinc finger protein 480)
- SENP7 (SUMO specific peptidase 7)
- MTERF4 (mitochondrial transcription termination factor 4)
- OPA3 (outer mitochondrial membrane lipid metabolism regulator OPA3)
- CES3 (carboxylesterase 3)
- CAMK4 (calcium/calmodulin dependent protein kinase IV)
- LZTS3 (leucine zipper tumor suppressor family member 3)
- BTD (biotinidase)
- TRPC4AP (transient receptor potential cation channel subfamily C member 4 associated protein)
- LMNB1 (lamin B1)
- APH1B (aph-1B gamma-secretase subunit)
- PRR7 (proline rich 7, synaptic)
- DCAF13 (DDB1 and CUL4 associated factor 13)
- STEEP1 (STING1 ER exit protein 1)
- GABRA4 (gamma-aminobutyric acid type A receptor subunit alpha4)
- XKR8 (XK related 8)
- PRSS12 (serine protease 12)
- NUBPL (NUBP iron-sulfur cluster assembly factor, mitochondrial)
- GTF3C4 (general transcription factor IIIC subunit 4)
- BCL2L2 (BCL2 like 2)
- CDA (cytidine deaminase)
- SGPP1 (sphingosine-1-phosphate phosphatase 1)
- NUDT2 (nudix hydrolase 2)
- CAPN15 (calpain 15)
- ME3 (malic enzyme 3)
- TCTN1 (tectonic family member 1)
- SETD1A (SET domain containing 1A, histone lysine methyltransferase)
- INCENP (inner centromere protein)
- TAF15 (TATA-box binding protein associated factor 15)
- TPM3 (tropomyosin 3)
